Gene set: GSE202434,GSE202438 8 V 0 TALAZOPARIB HUMAN
Species: Homo sapiens
Database: Enrichr library RummaGEO DrugPerturbations 2025
Study: GSE202434, GSE202438
Set type: genes differentially expressed after treatment with a drug or compound
Resource: https://rummageo.com/

Up-regulated or higher (539):
WDR76, DGCR2, PIK3R2, RBM12, TMPRSS11E, GJB2, GDI2, ULK1, CMTR1, DPRX, SLC39A7, AHR, PARD3, ATP2A3, UGT8, MAP7, TOP1MT, THOC6, WNT7B, DYNLL2, AKT2, ZNF414, RETSAT, PKN2, ZC3H4,
ARMC8, SMARCD2, GASK1A, KASH5, XAGE1A, HTR2C, LAMP1, MKRN2, NRM, ZNF837, KLHDC3, RPAP1, PCDHA6, AP2M1, ZBED4, ACTG1, HOXD4, MEAK7, GGCT, RPRD2, CNNM4, RAD23A, CHST14, FBXW9, JPT1,
THBS1, ZFP57, REEP4, CTAG1A, DARS2, MCM4, BLMH, MCM5, SPINT2, ALG12, SPC24, TRIM58, B3GALT4, CCNK, SORD, TELO2, SMC4, LRIG3, CD2AP, PHC1, FBLN2, ZDHHC9, PTGES, AP2B1, EHMT2,
GTF2I, RBM47, EIF2AK4, C6orf132, NOTCH2NLB, EMB, FOXK2, COXFA4, JAG2, DERA, CREG1, PDHX, DLL1, LASP1, FOXO3, DHX57, PPARD, PTER, JAGN1, MAP3K4, LMNB2, SIN3A, FOXA1, BCAT2, CDH15,
EEF1A2, THADA, C1orf198, SLC1A5, SARS2, LUC7L2, ACOX1, CASP6, VWA5A, CISH, TMEM102, MXRA7, PLPP2, PDIA3, PWWP3A, MARCHF8, ATP1A4, SLC44A2, FAM131C, CHST10, NAT14, TMEM41A, SNRPN, GJA3, HOXD10,
ZNF675, HIC2, ILRUN, MAML1, DHRS7, PDGFA, H2BC9, NCAPD2, UNC5B, RHPN2, C1orf116, RBBP8NL, SLC10A4, FOSL2, MMACHC, TK1, RAB40C, LONP1, PCBP1, TUBGCP3, DVL2, TMEM14B, ATXN2, OXSR1, NDRG1,
ZNF213, BCL9, EXT1, TTC7A, GALNT2, PRKRA, ZNF426, COBLL1, EIF2AK1, LHX5, NLRP7, C2CD2, GREB1L, TYK2, RUNX1, UBE2G1, CREBBP, MAGEA4, FAM120A, ATP5F1C, INPP5A, PIGM, RCC2, LLGL1, STAP2,
ZFP36L2, LHPP, MMP13, LCOR, LOC102724428, COX10, METAP1, MIOS, MARCHF6, TMEM45A, VPS51, UHRF1, SLC16A3, DNM1, UCHL1, TFEB, ATP2A2, SAGE1, LSR, DENND11, TMEM25, CRYBG2, RNF44, MSL2, PPP3CA,
TP53BP2, CORO2A, NLN, IGFBPL1, UNG, HECA, PCDH7, RASSF9, GMEB2, HLCS, PCBP2, MARVELD2, GJB6, TUB, PEPD, B3GALT2, CEP131, HADHA, FLRT2, ACTL6A, RBM4, SEPTIN3, HS6ST2, WDHD1, SYTL3,
PRIMA1, GDA, TAF2, JOSD2, RPS6KA1, MFAP2, ZFHX3, KIF1B, ADORA1, FBXO11, USP6NL, USP22, PRKCD, EML4, FAHD2B, CANT1, KPNA4, SCAMP2, MYO1E, ROBO1, RAB43, COMMD7, KDM2A, USP42, RAB3D,
DGUOK, SLC29A4, FBXO32, PPDPF, DLK2, TMEM214, SERINC5, SLX4, KRT7, TRIM44, TUBB6, OTULINL, SEPTIN9, RTF1, BAIAP2, WWP2, ADGRA3, HACL2, ANKS1A, ABCF3, ZNF385A, YEATS2, GPC3, CTNNB1, CCNY,
GTF3C2, PTK7, IGF2BP2, INCENP, FAM168B, PABPC1, SIPA1L1, KCTD2, FZD7, KHDRBS1, ALCAM, ELOVL6, LSM2, TNFAIP2, BAHD1, PSME4, SNX17, DHX36, ZNF358, FARP1, MEMO1, LNX1, RFX1, MAGED4, MSH2,
HOMER2, THBS2, RNF26, TP63, WIZ, VEZT, PPP2R3A, TULP4, TMC6, MB21D2, NIBAN1, TFAP2A, CRKL, PTGS2, MAG, MFGE8, TRIM16, MCM3, HEATR1, CDA, SLC7A1, EHD2, C19orf12, ELOVL4, MAGEA3,
INSR, COX7B2, CAPRIN1, PTGFRN, MAPRE3, CCZ1B, LPAR3, ERBB2, GRK3, OR8G5, AKIRIN2, PARP2, CLTC, DDIT4, ZFP36, FGFR3, RHOB, LATS1, ECHDC3, ZNF8, ARID1A, LRRC8D, SON, EGR1, GPR19,
AKR1C2, TGFBRAP1, ZNF132, GAS6, TSC22D2, HBE1, REPS1, CYB561, MAP2K7, PFKFB3, PYCARD, CCNI, ARHGAP11A, CBX1, GPNMB, GPR137B, MGST1, INO80B, BIRC5, RNF24, ARHGEF39, KIFC1, ZFP36L1, LYRM4, SAE1,
GAA, CACTIN, UBA2, DLX6, PLOD2, INTS4, WIPI2, HNRNPA0, DENND2B, CBX2, SOX17, ADM, EFNA4, PANX1, KIAA0930, ATP6V0A1, ATRAID, NRBP1, ZNF324, APH1A, HNRNPM, TRDN, SOX4, S1PR5, ARHGEF18,
CALM3, NUP62, IVD, FABP4, GSTA4, BTBD2, EXOSC7, UBQLN2, HOXB7, SYNGR2, FBN3, ASF1B, PAFAH1B1, PHF13, PDE4DIP, NLRP2B, DNMT3B, ANO10, FBXO17, PLEKHA5, UBE2I, RPL35A, EIF4B, UBE2D3, CTCF,
TNFRSF1A, CTSF, ASPG, ZNF518B, PCSK6, FAM50B, EMILIN3, NOP53, SH2D3A, OSBPL1A, MSH6, KCTD11, KDM2B, ZNF652, ANAPC1, TNFRSF21, AGO2, POGZ, MBOAT1, ZFAND3, ADGRL4, ABHD5, NCAPH, ZNF318, DPPA2,
REEP6, NXN, DCAF7, ZNF584, GNA12, ADGRG1, CRTAM, DIP2C, FRRS1, PABPC4L, CAMSAP2, FOXK1, FAM20B, BRD1, PYGO2, JARID2, MAPK1IP1L, OST4, ERVMER34-1, MAN2B1, STEAP3, OTUD7B, TMEM40, MPZL1, BRD3,
KRT80, CUX1, MCM7, GTF3C4, CHEK2, NPEPPS, WBP11, BUB1B, TRAPPC1, SP2, SEPHS1, EXT2, TUBB3, KREMEN1, FANCD2, KDELR1, USP32, CDK2AP2, HMCES, MYO1B, BCL7A, SEZ6, ZNF574, LMBR1, PLEKHF1,
EXD2, CADM4, ILF3, MSI2, P4HB, POLR1D, RNF168, SPPL3, KLK9, TTYH3, PMEPA1, DSE, TACSTD2, FZD2, HADHB, MCM6, HOOK1, PIGS, RXRB, LMTK2, BMP3, GPN1, OSBPL11, DOCK1, DTD1,
DENND1C, POLR1A, FAM53B, NLGN4X, MAN2A1, SLC20A2, TIAM1, GLRB, MAGEA12, ZYG11A, SLC4A1AP, CLNS1A, CHRAC1, H3C7

Down-regulated or lower (423):
AASS, ABI3, ABLIM2, ACTA2, ADAT1, ADIPOR1, AGMO, AIF1L, AIMP1, AKR1B1, AKR1C1, ALKBH3, AMACR, ANGPTL2, ANKRD1, ANTXR2, ANXA1, AOPEP, AP1S2, APOBEC3G, APOL2, APOL3, ARGLU1, ARHGAP18, ARHGAP9,
ARL4D, ARPC2, ATG4A, ATL1, ATOX1, ATP11C, ATP5F1E, ATP5MF, ATP5MK, ATP5PB, ATP6V1E1, ATP6V1F, ATP6V1G1, ATP8B2, B4GALT5, BARX2, BET1, BIRC3, BLCAP, BLZF1, BOLA2-SMG1P6, BTN2A1, C1GALT1C1, C4BPB, C9orf78,
CAMK2D, CAPN2, CAPRIN2, CASP10, CAVIN2, CCDC190, CCL5, CCN3, CCNL2, CD55, CD63, CD68, CD99, CDH11, CDH8, CDKN2A, CES2, CES4A, CFH, CFLAR, CHEK2, CIBAR1, CIRSR, CLEC1B, CLK4,
CLU, CMTM3, CNIH3, CNPY2, CNTLN, COLEC11, COPS8, COX4I1, COX7B, COX7C, CPM, CPNE2, CPNE8, CSF2RA, CTSL, CYB5B, CYB5R2, CYP2R1, DBNDD2, DCTN5, DENND5A, DEPP1, DKK1, DKK3, DKK4,
DNAJC8, DNMBP, DPP4, DPYD, DPYSL3, DRAM1, DRAM2, DRD2, DYNC2I1, EEF1B2, EHD3, EIF3M, EMP1, ENTPD4, ENTREP2, ERAP2, ESYT2, ETV5, FAM120C, FAM216A, FGF13, FGFBP1, FKBP10, FKBP11, FKBP1A,
FLII, FOXL1, FOXRED1, FZD4, GAB2, GALNT1, GALNT5, GBA2, GFPT2, GIMAP2, GIMAP4, GIMAP5, GIMAP7, GKN2, GNA14, GNG11, GNL3, GOLGA8A, GPRC5B, GRB10, GRHPR, GRIP2, GSDMC, GSTO1, GSTT2B,
HABP4, HERC5, HERC6, HINT1, HJURP, HSD17B4, HTRA1, HUS1, HYCC2, IAH1, IDH2, IFI16, IFI44, IFIT1, IFIT2, IFIT3, IFIT5, IFNGR1, IFT25, IGF2, IGFBP2, IGFBP6, IKBIP, IKBKB, INPP5F,
INTS6L, IRAK2, ITGBL1, ITPRIP, JAG1, KCNN3, KCTD12, KHDC4, KIAA1191, KRR1, KYAT1, LAMA4, LAMP3, LETM2, LGR5, LIMK2, LPAR1, LRP8, LRRC8A, LSM8, LYPD5, LYRM1, LYZ, MACF1, MANSC1,
MDK, MEF2A, MEOX2, MERTK, MGLL, MGST2, MIMS2, MINDY4, MMP28, MMRN2, MPP3, MPV17L, MRAP2, MRPL32, MRPL40, MRPL50, MRRF, MSRB3, MT1E, MT1M, MTAP, MTRF1L, MYH15, MYL12A, NAAA,
NAP1L4, NARS1, NBPF15, NBPF8, NCF2, NDUFA1, NDUFA12, NDUFA6, NDUFB3, NDUFS1, NECAP2, NEK9, NFAT5, NFATC2IP, NFKBIZ, NGEF, NMNAT2, NQO1, NRCAM, NRG1, NRSN2, NUDT6, OAS1, OAS2, OCIAD2,
ORMDL1, OSMR, OSTM1, OXTR, P3H1, PARP9, PDHA1, PDZD11, PECAM1, PELI2, PFKFB2, PHEX, PIK3IP1, PIK3R3, PIR, PLAU, PLPP4, PLPP5, PLTP, PMAIP1, PODXL, POLG2, POLR3D, POMGNT1, PPARGC1A,
PPIA, PPIE, PPM1F, PPP1R3C, PPP1R8, PPP2R3C, PPP2R5B, PRELID3B, PRNP, PROCR, PRRX1, PRTFDC1, PSD3, PSMD7, PSME3IP1, PTGER4, PTGR1, PTHLH, PTPN13, PTPRE, PTPRH, PTPRJ, PTPRT, RAB14, RAB31,
RANBP6, RAPGEF4, RARS1, RASL10B, RASSF8, RBBP8, RBIS, RBM3, RBM39, RCSD1, REXO2, REXO5, RGS2, RHOJ, RIGI, RNF114, RNF181, RORA, RPL26L1, RPL9, RPS27L, RPSA2, RSPO2, RSRP1, RTF2,
RTP4, SAMHD1, SAP18, SBDS, SCML1, SCNN1A, SDHB, SEC61B, SELENOS, SERPINE2, SF3A3, SF3B6, SFR1, SH3TC2, SLC17A5, SLC17A9, SLC25A30, SLC25A37, SLC2A10, SLC36A1, SLC38A1, SLC38A6, SLC4A11, SLC9A7, SMC6,
SMOX, SMYD3, SNN, SORT1, SOX7, SPATA13, SPIN3, SPOCK3, SPRY2, SSBP1, STING1, STK32B, STK38L, STK4, STN1, STX16, SULF2, SULT1B1, SYNM, TAC3, TAF12, TAF13, TBC1D2B, TFPI2, TGFBR2,
THBD, TIMM17A, TIMP3, TM4SF1, TM4SF18, TMED4, TMPRSS11A, TNFRSF10B, TNFRSF19, TP53RK, TPM2, TRIB2, TSC22D1, TSLIG1, TSPAN1, TSPAN8, TSPYL2, TXNDC15, UBA3, UBXN8, UHRF2, UNC13D, UQCC1, UQCRH, UROD,
UROS, VAMP5, VMP1, WASHC2A, WDR12, XAF1, XPO4, YOD1, ZBED5, ZCCHC17, ZMAT2, ZNF180, ZNF300, ZNF354A, ZNF428, ZNF514, ZNF555, ZNF625, ZNF789, ZNFX1, ZNG1A, ZSCAN30, ZWINT
